B4GALNT4
Homo sapiens, CM4AI KOLF21J CRISPRi Gene Perturbation Atlas, Harmonizome

Up-regulated genes (222):
MSANTD5, PLEKHG6, CCIN, OR9Q1, SLC17A2, NR2F2, HNRNPK, PRSS55, ETNPPL, CLTA, GMFG, XRCC6, C11orf16, APOL6, TFAP2A, NBPF11, ADAM29, CDC20, SLX1A, NR4A3, ATP5F1A, GORASP2, PNLDC1, GARIN5B, MYH13,
DNAAF6, SLFN12, ADAM2, FHL5, WDR81, PPP1R9B, RGCC, SMIM31, H3C14, CD3D, SCN4A, ZNF233, KRT15, HTRA4, MYF6, CCDC87, TBCB, IL19, TAS2R19, PRKAG3, LOC122319696, EIF2S3B, PLVAP, MYL10, GATA3,
PCDHB8, ELF2, C1QTNF2, SMCO3, ZNF831, GSTM5, BRI3BP, RSPH4A, KLHL6, MS4A5, CHIA, IHH, ADRB1, RTL9, TUBA8, SEL1L3, SAXO3, ACTL10, STAP1, UBE2U, REG1A, SLC2A5, CALM2, AKR1C2, UPK3B,
MPP4, ZC2HC1B, KLK2, COX7B2, FAM86B1, PCDHA8, LYZ, TRHDE, CLDN14, ENTPD8, GRM2, PCDH8, MSANTD4, MSX2, CABLES2, TM4SF1, NME3, MCM10, LTA, VPS28, ARPC5, MCHR1, VWA7, CYP21A2, GPR33,
TMED8, GJB6, PNMA6F, NLRP14, WNT7A, LY6K, GRIA2, ANKHD1, PLEKHS1, NPPA, ACY3, RSU1, ASAH2, MGP, SHE, ISLR2, CACNA1S, WFDC13, ACYP1, C1orf141, GAPDH, OR2L3, LRPPRC, PTTG2, LGALS12,
STOML3, BOK, HOXD1, TKT, TIGD3, STPG3, LORICRIN, KIF20A, TFEC, PRPH, TAF7L, ABCA8, P2RY2, CST4, PLA2G4E, TMEM88, APOF, GNAT3, SCRT2, C11orf91, PLA2G1B, ZNF551, CELA2A, VTCN1, TAP1,
EHD4, SMCO1, ANGPTL8, THUMPD2, ST6GALNAC2, OR6C74, MITD1, DNAI7, METTL1, SPMIP10, PFKP, KLHL33, SGCA, DIS3L, CFAP184, LRRTM1, C12orf42, GTF3C3, MUCL3, NYAP2, AMER3, LHFPL6, PUS10, TLR8, FBXO47,
CAPSL, UGT2B17, B3GAT1, LRCH3, MIOX, PTPRC, DEFB1, BLID, ATP2C2, OTOP3, ZNF648, SYNGR4, SARS1, ABRA, LSM3, NNMT, SYNE3, ERMN, SEMA3G, CDC123, SPDYC, GARIN4, PNPLA1, PTH1R, SRSF12,
CD28, DSPP, ACER1, PRG4, FAM9B, HUS1B, EFCC1, KCNC2, MARS1, PLCB3, PASD1, SERPINB7, DTNB, R3HDML, ABCD2, PMP2, TYR, SMN1, BMX, BSPH1, ZAR1L, GYPB
